Organism: Homo sapiens
Source: CM4AI KOLF21J CRISPRi Gene Perturbation Atlas, Harmonizome

Up-regulated genes (188):
LOC124900467, H2BW1, FOXL1, HTR3C, VSX2, CTXND2, RGS4, HYAL4, BCAS4, CD1C, OR6F1, STARD6, HORMAD1, CDRT4, VAT1, OR1L8, RRAGC, GTSF1, ENAM, SHCBP1L, ELOA2, HGD, GLT6D1, GALNTL5, MAGEE1,
RLN3, DUOX2, PSCA, MNX1, PRR29, EGR3, COX5A, CSTF3, GLOD5, SERPINB13, EMCN, SAA4, CFAP157, FMOD, MLF1, C6orf52, QRFP, S100A5, CDIPT, SOWAHB, TNFRSF17, IZUMO3, BCO1, RPAIN, TMEM63C,
WTAP, TXNDC2, KCNK9, TMX3, PEAR1, MNT, H3C14, HTR3A, ZNF248, LYPD5, OPTC, NECTIN4, OR51I2, ADAMTS7, SLFN12L, KLHL1, ANXA2R, SZRD1, RBM14, C11orf97, ZNF587B, CCDC71, CXCR5, LRRN4CL, CXCR6,
KRT19, SMCO3, KL, CEACAM20, LMNTD1, CD8A, ARMH2, GCSAM, GALNT5, OR52N4, DNAH12, OR13G1, GABRR1, LRP8, SH2D2A, KCNV1, PCDHAC2, PGBDF, LOC124909439, SRSF5, KLHDC7B, ITGA11, PNMA6F, GPD1, ANXA1,
C10orf67, TGM3, TAS2R5, SAMD7, SEC24A, SLC30A2, TSPAN19, TM4SF18, NCBP3, QSOX2, AXDND1, TTC16, NRIP3, ALG10B, CALHM2, THOC2, ADI1, WNT8A, FAM237A, GJB3, FIMP1, OR2D3, LYPD6, ZNF804A, ANKRD40CL,
SIPA1, AGXT2, NANOS3, SYCP2, PAX8, DQX1, BCAN, MUC5B, FUT6, GP5, PLVAP, ASIC5, COL4A6, LIPJ, NXPE2, TRPV5, TTC22, ATXN7L1, PCDHB11, ULBP1, POLR2B, PATE2, CDK17, INTS14, ARHGDIB,
CAPN13, RAB41, CRACD, LRRK2, SLC12A3, BARX2, SYN3, PIWIL1, XKRX, MNAT1, FAM187B, SPDYE11, LST1, CLRN2, TCHH, SCAF11, TAS2R50, CADM4, EIF2S3B, KCNA6, MX2, CCNB3, CREG1, BMP5, TIPE2,
MISP, PTPN22, TNNI2, ZHX2, C2orf66, PIH1D2, PDCD10, DDI1, ABCC11, PDIA2, GBP6, TLR6, SLC2A9

Silenced gene: CLDN9
